Organism: Mus musculus (genes given as human orthologs)
Source: Harmonizome dataset RummaGEO Gene Perturbation Signatures
Set type: gene perturbation
Association: gene-gene perturbation associations by differential expression of genes across RNA-seq samples from NCBI GEO
Measurement: gene expression by RNA-seq

Increased expression (1252):
PCSK6, TFCP2, BIN2, UXS1, NUP133, KXD1, GNG10, MYO7A, PTPN14, RAP1B, FCGRT, PIEZO1, C12orf75, PERP, SCRN1, CCDC34, RAB3B, TBC1D5, ITM2C, TOX3, ADAMTS10, PLCD1, ERMP1, ADAMTSL4, HOXA1,
IL15, ZDHHC15, EGFLAM, NKIRAS1, UBE2R2, ALG10, AGO2, TMEFF1, TBC1D8B, CELSR1, DEPTOR, ZNF319, IL13RA1, TMEM106A, PTP4A3, SYDE1, RNASET2, IQCN, HMX3, COBLL1, SLC51A, ARGLU1, SLC25A31, MSX2, GRM5,
LRRC27, TMX1, MEST, INPP5A, ANO7, RPAP3, PLEKHG1, PTER, MGLL, GFRA3, SNU13, MN1, PCDH19, PSMD7, TACR2, SMPDL3B, ZNF740, RBM20, AP1M1, CACNG6, MFAP5, NETO2, LRRC8B, LNPK, MMP15,
RASSF10, OCLN, CUL2, FGFR1, MAGEL2, RIPOR1, WFS1, DEF8, COPZ1, FDFT1, ACO2, GSC2, PDLIM7, GPX7, NEIL3, CD55, ITGA5, HOXD1, FGFR4, SERPING1, DZIP3, UBR3, ECEL1, ATP6V0D1, ABHD5,
ZNF423, XAB2, AATF, CILP2, BBS2, COL1A1, PLEKHM2, CHL1, SLC39A4, MAPKAPK5, PGR, BTG2, NSMF, PLD3, PNPLA2, FAM234B, TAF7L, SCOC, MPV17L2, PLB1, TMEM106C, SGCE, MBD2, FRK, SLC6A16,
COL9A2, FUBP1, WHAMM, HAND2, CASP8, LGMN, SLC25A17, FOXA1, AP3M2, SYTL5, TMED3, LGALS9, ERBB3, ERLIN2, PLEKHF1, PFDN5, DAAM1, ABCE1, MBNL1, LRRFIP2, DUOX2, C8orf76, GKAP1, ATAD2B, MYO1G,
PCK2, ACP6, SS18, RASD2, ALAS1, INPP5D, GUCA1A, LTBP1, SLC36A4, NCEH1, TMED4, CRTAP, PTPDC1, BOC, USP45, RANGAP1, LRRC8C, LASP1, SMDT1, TNFAIP2, HDIP1, FLVCR2, ANPEP, RPS6KA4, TROAP,
MAP3K15, DOCK3, OXT, GOT2, COL15A1, GRINA, SOBP, RECQL4, POGLUT2, TXN2, RGS8, RARB, EVA1A, ARHGDIG, TMEM65, TMEM229B, BEST3, UPF3A, CBX5, MME, MMP2, SLC7A2, PORCN, CCDC160, MVP,
ZMYND11, KLK13, RHOBTB1, ADORA2B, ATXN10, ANXA3, ECI1, VPS37A, MRPL32, SMTNL1, MFHAS1, HSF1, LRPAP1, ZNF365, RRAS2, INTS10, MYO1F, MIA2, APOB, NAGA, NKX2-2, C17orf58, GDF15, HHIP, SNX25,
C18orf32, TRIM44, MTFR1, RHOBTB3, TRMT1, TMEM276, FOXH1, FOXO6, HSPA12A, SDC2, ASIC1, NPR1, URI1, FARSA, FBXO41, MMP25, GABRA1, TRAPPC11, SF3B3, TMEM120B, DMRTA2, LEMD1, SCAMP1, ANK2, TBC1D19,
UTP4, LGI2, ACOT11, SMIM19, ERICH1, RNF212, NAF1, TMEM243, CFDP1, CAPNS1, CD82, MAEL, FSAF1, MFGE8, GRM2, BAG1, NAE1, MBNL2, MOK, PUF60, GALNT6, INSYN1, TRIM16, HAUS4, ASH2L,
GSDMD, TRIML1, SSTR5, NOL12, OCRL, PTPRD, MDGA1, SPIC, PRCP, NOX4, TWIST1, ADAM11, HOXA2, GNAS, TUSC3, ARHGAP42, OTX1, CDH5, STOX2, NPNT, WASHC5, CABP7, BBX, GALNT2, SNRPN,
EBP, PLPP5, DEGS1, ANAPC10, ITGB5, CLDN19, RARG, WDR83OS, CALU, GOLGA7, NUDT12, ACKR5, TSNAX, PRKAG1, FEZ1, VASH1, LTBR, TOB2, HMGB2, PCSK1, CPD, NNMT, LYRM4, GOT1L1, NR6A1,
CBX4, PMM1, MREG, MRPS31, ANXA2, PCED1B, TBC1D31, TNS2, VAV1, SGMS2, AP3M1, OTUD6A, PHETA2, KCNJ1, NCAPH2, MINDY1, ANKRD54, ARFGEF3, STEAP1, TAMALIN, HIVEP2, RFWD3, OSTF1, EFR3A, MRPL13,
FURIN, ACD, CTNNA1, CACNG3, CLDND1, CPOX, ZSCAN2, ELL, AURKC, SENP1, ABCG4, COA6, RND1, HOXD11, DMRT2, PELI1, ST3GAL6, XPR1, SPC25, BTBD19, CA11, COL2A1, CACYBP, LONRF3, CAPN3,
TMEM59, MAP2K7, MOV10L1, ZBED4, CNTFR, TRIM75, PRDX5, CARMIL1, KRT20, IRX5, CPA4, BICC1, CGREF1, TIMP2, R3HDML, HOXD4, HNRNPH3, DDX49, ZP3, HSDL2, MYADM, VPS28, PSD4, SMAD1, LAMA4,
HTRA1, OGFOD1, MPC1, LBX1, CENPM, SLAMF9, MRPS15, PBX3, TPK1, TRAM1L1, POP1, SH3RF1, JKAMP, NAA11, CNN3, ASAH1, FKBP8, TAGLN2, TRIM26, TUNAR, TINAGL1, SLC38A4, CLDN18, FBLN5, SQLE,
SLC7A8, MYL4, PPM1L, PRPSAP2, NECTIN1, HMX1, TMEM192, IFNGR1, TRIM35, GRTP1, SLC5A11, TCF25, ARC, PRMT7, SNX20, AGPAT5, HOXA5, HERPUD2, NSD3, CTC1, P2RX1, FIGNL2, GNAL, TXNDC12, NSMCE2,
COL5A1, ETS1, HMGXB4, PARM1, MEGF11, RAMP2, DOCK2, TECR, NDUFA6, PAK1IP1, MACIR, FNTA, TRIM68, PALLD, GRID1, SIX1, GTSE1, AIFM2, SMYD4, PICK1, EHD1, ASAP1, ATF5, YJU2B, DNAL1,
TMEM62, SBF1, B2M, ARHGAP18, NARS1, ING2, DISP3, GFRA1, PPP1R3B, KRT14, PRPF40B, REXO2, EPB41L3, HOXA10, SUGP2, STXBP5, BABAM2, ATP6V1B2, CYB561, EIF4G2, SHISA7, BMP6, ZBTB10, CCDC88B, ROBO4,
MYG1, JOSD1, RNF128, PLXNB2, PCNX2, ZNF362, TNFSF12, AKAP7, GTF2E2, DHH, ATP6V0E2, TMEM231, SLC4A8, IRAK1BP1, SH3BP1, MBTPS1, CNOT7, TANK, IRF5, ATP6V1A, EZH2, LONP2, MED21, CSF3R, CATSPERZ,
PHYH, CFL2, PDPN, HMGN5, GPR63, RALA, HEG1, CXCL14, MYH13, CYC1, HMGCS1, RTL6, CITED2, SIAH2, RPS6KA3, ATF6, GALNT7, ADGRE5, MTBP, SETBP1, MCRS1, SHOC1, PDXP, PRPH2, FAM161A,
RHBDF1, SAP30, HAP1, NFAM1, EPS15L1, IGFBP6, CNNM1, IDI1, C8orf34, TRIM40, TMBIM6, KAT2B, GGT1, TMPRSS12, ZAN, CTSH, STPG1, DHPS, RNF11, OLFM1, KRT8, ADGRF5, RBM34, UBE2J1, MMP28,
TCAF1, GATA6, PXDN, HSD17B4, CYLD, N4BP1, MSMO1, PON2, DAZAP2, RBM24, SEPTIN3, FRG1, SPMIP8, CHRNA4, PCBP2, AP2M1, VWA3B, FBXO8, HSD17B14, TDRKH, FAM171B, CCM2, HNF1B, MPHOSPH8, NQO2,
SRGN, BEGAIN, THNSL1, ARF3, ATP2A2, GET3, FAM114A1, STX7, TTLL6, C16orf89, PALM3, TAF2, PEA15, NECAB2, SLC38A1, TONSL, CKAP2, WDTC1, UBE2S, TCAIM, ATP1B2, TLCD5, EIF3D, OSBPL9, NOP14,
NEK3, NAB1, PMEPA1, HSPB6, APELA, FDPS, FBP1, COL22A1, OSBPL8, ZCRB1, ZFP57, MUC4, TIGAR, BASP1, ITGA3, ENKD1, RAD23A, MUC13, SH3GLB1, PIAS2, EIF2S2, ELMOD2, TMEM170A, MTSS2, S100A16,
ACP5, MOB4, TTLL1, SP8, TADA3, KCNJ12, HTR3A, PCID2, ARL4D, VDR, CCPG1, C14orf39, ATAD2, HMOX1, TRPM6, LRRN1, RHCG, PDIA5, YBX3, SMIM3, CRELD2, FIG4, PHF21B, NPEPL1, RFTN1,
GTPBP1, DCUN1D2, IL25, HSP90AA1, HOXD9, AAAS, NCF2, YAF2, LARP4, AKR1E2, FAM149A, SEMA3B, PACSIN1, GFRA4, ONECUT2, ADAD1, LAYN, RB1, PHLDA3, CHPT1, HBEGF, ZFHX3, AK5, HAGH, AK7,
CNKSR2, PPEF2, ZFPM1, DERL1, PRR13, HAND1, FYN, CLPB, HOMER2, CHI3L1, GRHL1, CSNK1E, PDF, PRRX2, TGM2, PLEKHB1, FMNL2, DAZL, ANKRD44, MTMR7, KARS1, DEK, ANGPTL3, TMPRSS3, LETMD1,
NFATC1, CKMT1B, VPS4A, PPP3CA, ATP8B1, HOXA7, CEMIP, CHN1, POU6F1, POLB, SHISA8, PDYN, MESD, PLEKHA6, SOX3, CLN8, DHRS3, CAB39L, ZC3H3, SHOX2, PHF19, EZHIP, MAFA, RIMS4, SH3BP5,
NR2C2AP, KIF21A, HORMAD1, FZD6, TOP1MT, ARG2, MIB2, COLQ, CPNE8, LRP3, TOM1, ELAPOR1, WIPF1, CAMK1, EPB41L1, FAF1, RBFOX2, FTHL17, LTB, LAPTM5, SGSM3, TUBGCP6, PARD3, AMFR, ARFGEF1,
ARAP2, CBY1, CCDC15, SPTB, AEBP2, SLCO1B3, SREBF2, PRKD1, FAM240A, GCA, BATF, CHD5, FLNB, KLHDC4, SPECC1, GDPD3, LONRF1, SPP1, LMAN1, ITFG1, SEC22C, EIF4EBP1, TOB1, ECPAS, SLC43A1,
ALG12, LHX2, CCKBR, GNPAT, PLAUR, CLCN5, LMO2, FAM120C, COL17A1, DENND10, SSC4D, TM2D1, COL4A1, ELAPOR2, ANKRD29, NANOS3, NUP50, PARVA, CGAS, CC2D1A, SCAP, EBF4, CRYAB, DKKL1, CD37,
ARHGAP10, RNF144B, ITGB1, TMEM117, SPG7, JUND, BCAP29, TAP1, VSIG2, NR4A1, CSRNP2, FAM124A, GARS1, CYB5R3, SYCE1, SSX2IP, CENPU, PLEKHA3, LRP2, MVD, CSAD, SPARC, UFSP2, PROS1, TENT4B,
CHD9, CLPS, FTO, PLA2G15, FBN1, ATP11A, PNPLA3, CIAO2B, PLIN2, FLRT1, CNGA3, A4GALT, NACC1, SMPDL3A, ADM2, ADRA1D, PHKG1, MLLT3, ZFHX2, SMUG1, FGFR3, SLC43A3, SLC35D3, MVB12A, NHSL2,
WWC2, SAMM50, FOLR1, CEP120, PRKCH, APOBR, CMKLR1, LXN, TCF20, GPX1, EIF4E1B, EFCAB5, MAN1A2, TAGLN3, COXFA4L3, CCDC66, C11orf71, HEPACAM, BGN, ANKRD45, ZSWIM7, PACSIN2, PPP1R9A, ENPP4, KIAA0930,
SRI, FOXG1, SLC35G2, XPNPEP3, VPS36, COL4A2, CPNE2, PMAIP1, LYSMD2, CFAP161, MLF1, NUP93, EVI5L, LEPR, P2RX3, SLC41A2, CLSTN3, VRK2, ARHGEF19, NALF2, ZDHHC2, FOXL2, WDR47, CAMK2A, BRSK1,
PAWR, HIVEP3, CSNK2A2, KLHL2, ATG101, JDP2, MAK16, TMEM135, ZBTB32, OSGIN1, CYP4V2, IKZF1, MRPL46, WNT3A, VDAC3, KCTD12, RNF13, SLC38A7, MICALL2, DIS3L, GNL2, PLK2, NCOR1, PRKACA, PHF20L1,
MLXIPL, APOC1, ZSWIM2, DPP4, BIN1, PPHLN1, KANSL2, CIAPIN1, HOXD8, STEAP2, ZDHHC7, CDC16, RACGAP1, GYS1, MAN2A1, IRX1, HOXA4, ELOVL6, FAM111A, MARCKS, CA5A, NDRG1, PTK2, SLC52A2, SCMH1,
PHKB, AKT1, FAM184A, SLC1A5, PTP4A2, ABO, GAB1, CYSTM1, EFNB1, PLA2G6, MYCBP2, DESI1, ZDHHC18, PRSS12, EXOC3L4, DDR2, AGA, PLCG2, GABARAPL2, EDC4, CPSF1, OXNAD1, GYG1, HOXD13, CASKIN1,
PACC1, SUCLG2, CNOT6L, MARVELD1, DYNC1LI2, CAPN2, CRYBG3, RPL8, ERO1B, FOXC2, TIE1, TMEM181, CENPT, LARP1B, TLL1, LMO4, SHARPIN, SPRYD3, BTBD10, IER2, SLC30A4, LY6G5C, CX3CL1, HDGFL3, HOXB13,
SLC35D1, SATB2, HAX1, VAC14, MPDZ, INHBB, SMARCA5, FGF1, IQSEC2, EIF3L, HSDL1, TMEM161A, SLC28A3, LIN28B, TBX4, RAPGEF3, GOLM2, GINS4, SSC5D, TLE6, AQP3, P4HA2, DUSP10, CMIP, SCT,
RTN4RL1, PEG10, SLC48A1, NT5C2, PREX1, ZNF707, TWF1, RBM17, KCNH7, TMEM79, SLC35D2, ITGAL, USB1, RBMS1, RAP1A, CNGA4, ADAD2, NR3C1, WLS, FCGBP, RTN4, RAB15, PCM1, PDE3B, VEGFA,
JAK1, SNX7, FGF22, SLC15A1, PLPBP, ATG10, XRCC6, ADAM9, ACOT9, DLK1, COG4, GAST, BRD7, DLX5, DES, LRRFIP1, CTSG, RAB11FIP1, ATP1A4, ZDHHC23, PRKCB, NPL, ZDHHC24, HOXA3, MTUS1,
TMOD3, POMGNT2, ST3GAL2, GSR, BEX2, ROBO3, PCGF5, NUDT4, POLR2C, DOC2A, AARD, PSME3IP1, CALCOCO1, NRK, ASB10, PLVAP, MRAP, PHLDA1, CALR, FGF13, TTC17, RGCC, HPSE, BCAR1, AARS1,
GATA4, COG2, MTM1, TMEM184B, GPT2, WIPF3, KRT18, RANBP10, ATF7, TTPA, DCAF15, MTHFD2, PIBF1, LRRC75A, UBXN2A, B4GALT4, SLC7A6OS, DRAM1, ENDOD1, COQ10A, MPG, SLC35G6, DYRK4, NFE2, APOBEC1,
POLR2M, CTH, HSBP1, RSRC2, ITGB4, EDA, PITX2, ARNT2, DCTN6, SLC4A9, MPHOSPH6, GRB10, CSGALNACT2, ENTREP2, EFNA5, ZNF800, FAM107A, COLEC12, CPM, CD300LB, HERPUD1, DPPA2, ELP4, NPTXR, EGLN1,
RASSF6, DNAJA2, CCNT1, KLHL6, ADGRA3, CELSR2, SLC37A2, BATF2, SLC28A1, ZNF385A, SH3TC1, TUBA1B, ZMIZ1, PPP2CB, NUPR1, SLC10A7, HPF1, ZNG1A, ST13, PTPRU, TRIML2, GALNT16, CAMK2D, ITGB3, NECAB1,
DUSP9, CYP51A1, ASB13, FIP1L1, NEK1, CYCS, MSLN, TTC9, CALD1, HSPA1A, MALL, LAMP1, DEF6, ARL2BP, ZBTB7C, SMARCA2, PPP1R13B, MAP2K4, ME1, HOXB4, IGSF21, KAT6B, SOS2, HOXC4, STEAP3,
RRP7A, RRM2B, BEND7, SATB1, BTN2A2, PFKM, SPZ1, RAD21L1, ASB16, LHFPL1, SCAF11, CFAP92, NUDT7, RLBP1, TTLL3, POLDIP3, NPHP1, TMEM43, ATF4, CHMP2A, RLIG1, PAPSS2, SCRIB, GGA1, MYH10,
CHN2, DAPK1

Decreased expression (994):
GIGYF1, CNN2, ELK4, CBX3, CCAR2, TTC28, IER3, ZNF532, NSL1, ELK3, SLC12A8, SLC22A5, PAIP2B, CFAP77, LRRC26, CDC42EP4, TSPAN4, QARS1, SOS1, STT3B, SMAD3, MAT2B, ACVR2B, ACAP3, CARD6,
LRIG1, NAPEPLD, CPLANE1, CCR6, CALB2, FAM110B, TCF7L1, EP400, ALDH9A1, EWSR1, PGD, ARMC9, MTARC2, ADAMTS15, SEMA6B, FUT9, FNBP1, CIT, SMARCD3, NUP210, MYCN, LDHC, PTK7, ZMYND19, NLGN2,
GLIS3, GMEB1, NXPH3, CEP112, TSPAN14, CENPF, TMEM150A, CLIP3, PEBP1, ST8SIA1, AKAP19, KMT2C, JAG1, PRODH, CCDC141, CROCC, HDAC7, SRBD1, SFXN5, ASAP3, INSYN2B, HNRNPF, MIER1, PRRC1, SLC25A44,
SUV39H2, RGMA, RGL2, PCK1, TTC23, SINHCAF, ABCA7, CHST10, LDHA, COX7A2L, KLHL24, ZSWIM9, PNRC1, TMEM220, SLC16A3, MYH7B, TLK1, SEPHS2, ZNF408, FZD5, HK2, TESMIN, ETV6, MSH6, BLTP2,
TTYH1, CTCFL, B4GALNT4, TRMT10A, SFMBT2, NME7, TOR3A, CCDC93, PLEKHF2, IFNGR2, EIF6, ZNF507, MCF2L, PFAS, FBXO11, EIF1AX, RALGPS2, ZNF462, LY75, VTI1A, SLC35F6, LBHD1, VCAN, ARHGAP32, RPIA,
KLF5, IGSF9B, RNF4, IMP4, IL6ST, TIAM2, SEPTIN11, ANKRD50, NNAT, PRMT3, TTC3, THRAP3, LRCH2, SP5, CTNNB1, FEZ2, TFRC, TDP2, WASHC4, SPTLC2, NUDT3, WDR81, MTDH, ULK1, SERINC5,
ANKRD13A, EGLN2, GLO1, RAP1GAP, LDLRAD4, HLF, GJB4, GNG2, PLAG1, PLXNB1, ING5, SLC4A2, LPIN3, LIN28A, NNT, PRDM5, CLCN2, GLDC, TIMM29, UBE4A, AOC2, HIP1R, HMGB3, SDAD1, GLI1,
MYB, SPPL3, CENPA, PLIN4, CADM1, GEMIN6, UBR5, FAM117B, CALM2, LEFTY2, KANK3, PTGES3, UBE2Q1, NELFB, HLCS, WDR86, QRICH1, MANBA, NRAS, LTAP1, NDUFV1, SYNGAP1, HECTD4, ABCC2, ROR1,
TCF3, EPS8, AKAP14, IMPA2, MSRB2, KCNA2, SSH1, PROM1, BPNT1, PLA2G4E, AHR, SLC11A1, F2RL1, RC3H1, THUMPD2, DPY19L3, GRIN1, ATP8B2, IFT140, FSD1, MGST3, ELMO1, NLRC3, NAA40, EID1,
CEBPZ, VPS26A, DMPK, MTA3, GGA2, NHLRC2, ATM, MTHFD2L, IBA57, CCDC8, ZNF292, DCLRE1C, FADS6, GTF3C4, CDS2, TMEM151B, NAA20, PLA2G1B, PPP1R14A, FHL1, MKKS, GJD3, CAMKMT, TSSK2, TBC1D13,
SEC16A, CRAMP1, HDAC3, ARID5B, PIP4K2C, SEPTIN9, CCDC85B, ST3GAL4, MIF, PTDSS2, PYGO2, SH3GL3, SLC25A23, MBOAT2, C1orf115, UPP1, TRIM2, TMEM144, IGF2BP3, LGR4, CSNK2A1, MGAT5, TOR1AIP2, FHIP2A, TFE3,
OR4E2, ARHGEF25, MLLT6, VWA1, PLPP1, CDK2, TNFRSF19, INAVA, NPEPPS, ZYG11A, BDH1, TCL1A, SMAD9, LAD1, WDR4, KIT, SBNO2, SAE1, KIF15, ADH5, SLC6A6, RPSA, VANGL1, DYRK1A, PHAF1,
COMMD4, SRC, CSPP1, FZD7, COMMD8, PCYOX1, DNAH8, FOXP4, PAFAH1B3, AP5Z1, GLI2, AGO1, DTX1, STK38, RHBDL1, TET1, DPP6, FBLIM1, MLEC, SLC23A2, WSB2, TNFRSF25, RAB34, ATXN7L3, DIDO1,
KAT14, KIF5A, PTAR1, MAD2L1, SPOUT1, TMEM88, TEAD4, NOTUM, SNAP23, IPO5, CC2D1B, B3GALNT2, HNRNPH2, LAMA1, LY6G6D, VAMP8, CHST1, MPP3, FKBP5, PAOX, PPP1R15B, SMARCAD1, KIAA1217, ABLIM1, RNF181,
VCPIP1, PEX5, RNF44, TNS3, VIM, RAB11FIP5, DSTN, IP6K1, ZFP36L2, PGLYRP1, PDXK, OGDHL, TEX264, ECSCR, KIAA1671, RANBP17, DACT3, NFKBIA, CTSW, ACAD9, PIH1D1, B3GNT2, USP49, CASQ2, USP43,
TPCN2, EPHA1, CDH3, SMG1, GRIK3, RETSAT, PDGFC, PIGF, OSM, TBL1XR1, EIF5A2, MAP4K2, SLC12A2, WDFY3, SOCS5, SRSF7, POU2F1, RASGRP2, MAPK8IP1, UROD, TSPAN15, FKBP3, NCOR2, SPTLC1, SDE2,
ADIPOR2, VPS50, PHLPP1, CHEK2, RAPGEF1, FXYD6, RNF182, PALD1, HMCES, CACUL1, SETD2, DROSHA, SNX30, TULP3, SPRING1, FZD10, VANGL2, CECR2, TRPM1, HSD17B12, SOAT1, MCFD2, C2orf68, ST6GALNAC6, GGCX,
THADA, USP39, CHMP3, CDCA4, C2CD5, SAXO6, NKX6-2, DNAI7, HIC2, PCDHA11, TAF15, KANK2, DNAJC5, POLR3E, ISLR2, CCDC191, PGK1, EIF2AK2, SYT14, CCDC78, STAG3, HEMK2, TNRC6C, FBXO22, TIMP4,
ADGRL1, ACP2, FANCM, FHL3, SIPA1L1, RMND5A, SPTAN1, PIK3CB, PNN, MTOR, BSPRY, FRMD4B, PUS7, GIT2, LOXL3, PUM2, B4GALT6, SUCLG1, CHD8, MYCL, A3GALT2, ZMAT4, ABCA1, HACL2, RPS9,
SVIL, PIP5K1B, DTX3, MYH9, IFFO2, SULT6B1, SSTR2, SLC2A1, LIMD1, YBEY, ASB1, MRTFA, PEPD, JADE2, MAP3K1, ACO1, KDM4B, ACRBP, MDN1, CASTOR1, OR1I1, MAEA, SERPINE1, PLEKHG5, WAPL,
FRYL, RDM1, REXO1, WTAP, WDR73, GPA33, EXOC6B, FAT1, SMOC1, ARMCX4, SLC29A2, HDAC11, ACSS1, DTD1, DHTKD1, SLC8B1, NSD1, ADAM23, USP51, SLC9A8, CLGN, PRELID2, SOCS6, CTSA, WDR7,
CAVIN1, RND2, ELP2, BIRC6, GALK2, DYRK1B, GARNL3, MTMR12, PPFIBP2, SERBP1, C8orf58, UBALD1, CYP39A1, SNX5, C6orf62, PIM2, ARMH4, RRAGB, MRM1, HELB, TYRO3, SBNO1, B3GNT9, MAPRE2, RELB,
PLEKHG2, RFX8, CCNJL, KLHL13, YKT6, RRAGC, BNC2, ELMOD3, OXR1, ADAM19, TMEM47, SLIT2, METTL25, NAMPT, RSPH1, HEXA, GABPB2, RNF146, TSPYL1, TRIM63, LNPEP, IGSF3, ERC1, SMAD7, BTBD3,
FIZ1, KCNMB2, CLSTN1, EXOC1, TMEM100, CRK, ZBTB2, IL6R, LAMTOR2, DDX6, GRIN3A, EML1, LLGL1, TBC1D16, CTNS, ESRRB, IMMT, GID4, PARP11, SETX, HEATR5B, EPCAM, L3MBTL1, USP28, PYGB,
DHX57, FLCN, PRSS16, ARHGAP17, ZMYM4, BID, SPNS1, SLC12A5, UCK2, STK17B, RIMKLB, ABCG2, STRN, SRPK2, RUFY2, GNAI3, KMT2D, LTK, FHIP2B, KLF4, TFCP2L1, EPHX2, CATIP, RPAP1, IGF1R,
POLR1A, ZNF280B, ARHGAP45, SPTLC3, RHPN2, POFUT3, ISG20L2, CBL, MSL2, MGRN1, NUDCD3, NTN1, PTBP3, EML4, RIMS1, MAG, RIGI, ZNF24, ALDH7A1, SLC35E2B, TEX15, PREPL, MEX3D, PRKD3, RPL10A,
FDXACB1, NTRK3, KAT5, RTEL1, RETREG1, POLR3F, DCLK2, ATP5F1C, CAMK2B, VCL, ADA, EIF2AK3, ETV5, TASL, MTMR4, CCBE1, MDH1, GNPDA1, RDH13, TEAD2, YDJC, GPRC5B, MYO1C, MSH2, RANBP3,
SEMA4C, RAC3, POLM, SON, PIM1, PLCB4, BPTF, CDC42EP3, RACK1, PREP, MCC, RABL3, SLC6A5, TMEM63A, CHD3, CORO6, CRTAC1, LYSET, CCDC85C, CEP192, MSC, ERGIC3, PFKL, NXPE3, ALDOA,
CDC42EP2, PUSL1, MARCHF9, CRIPT, UBN2, VDAC2, JMJD1C, AXIN1, NUAK1, IDH2, MNT, EMC10, WDR1, FBXW11, KCMF1, ASXL1, SLC39A11, ESCO2, TACC2, RBM15B, KCNH8, OGA, CELF1, BRD8, PDZRN3,
FLYWCH1, PCOLCE, NUBP1, STX3, PCLAF, DPYS, PRLR, PTGER4, ABHD16A, CAMKK2, PLCG1, JMJD7, KANK1, AXIN2, SLC6A19, GPC3, DCP1B, UAP1L1, SLC25A36, TRIM3, RANGRF, KCNH3, LRPPRC, GAD1, PHF3,
CPSF4L, CDK17, PGAP6, SLC35H1, PKM, RUFY3, ZNF512B, C1QTNF3, XPO7, CATSPERG, GATD3, ZNF280C, F7, DSCAM, BACE2, BEND3, DKK3, USP7, MAPK8IP2, ARHGAP39, TUBB3, SNRNP200, NR5A2, SRSF6, NME4,
SULF1, ANAPC7, CDYL, KLK8, ENTPD6, DDAH2, LDB1, PALM, CLASP2, FBXO10, SLC67A1, UNC119B, SLC22A4, BNIP3, SET, CDH9, METTL4, PTCD3, ALKBH5, SLC2A3, CLEC16A, LIFR, PRICKLE2, TAOK1, SPTA1,
SLC31A2, KREMEN2, TTC7A, NOTCH4, SEPTIN2, BOK, PIP5KL1, SYPL1, IARS2, TPI1, NOS1, ATP2C1, SEPTIN1, CLCN6, CBS, PGC, CD63, SOX2, ABCC1, PARP3, STARD9, GBA2, TRH, SND1, TBC1D14,
SLC25A26, FEV, CHMP6, TOPBP1, H3-3A, TFPI, CEMIP2, ACKR3, NXF3, NEDD4, ZNF35, SLC39A7, NREP, AKAP12, NFX1, TRIM71, ZFYVE21, PRKCI, KCNS3, PPP1R21, IL17RD, ADCY1, KCNK5, MIMS1, ZFTA,
AIRE, SF3B1, WDR82, TRRAP, DNAJC6, RHOV, PADI2, TNPO1, SYNGR1, CCN4, ANKS1A, MATCAP1, FBXO7, CABP1, XTBD1, PAQR8, VPS33A, RMND1, LDHB, OGT, MED22, TTC5, HNRNPLL, MGARP, MAP7D3,
MAP4K3, CTDSP2, TRAIP, ARID3A, C6orf15, IGSF23, NOVA1, TFEB, PPFIA4, OTX2, KDM5B, ZNF354C, SCARA5, PCNX3, APH1A, RAB43, COXFA4L2, PPP4R3A, CCDC136, FLNA, RNF34, TFDP2, GPR139, CANX, ABL2,
LRRC58, SRL, CLMN, MARVELD3, C1orf50, ANKMY1, CHST8, CDKAL1, ABR, FASTKD3, ATL2, CTNNAL1, CASP8AP2, KLF13, AFF1, SHROOM2, B4GALNT3, BTBD9, CDK5RAP3, VPS11, GAPDH, PPM1B, SLC60A1, LRRC45, MCAM,
RFX2, CDCA5, AGBL4, CAMKV, KRABD3, ITPKA, SYNE3, CDKN1B, GMPS, GALK1, B3GNT7, SEC23A, ALYREF, ALMS1, CEBPZOS, FKBP15, PNRC2, COMTD1, LUZP1, CSTF2T, COL18A1, SYMPK, SLC30A2, KCNC3, WASHC2C,
CKB, ALDH1L1, ABHD18, ISYNA1, CRB3, RRS1, DCP1A, MCCC2, TBXT, HMCN1, HNRNPA0, ASMT, MED1, CCHCR1, TRIM25, GATAD2B, PYCR2, RPS4X, PARD6G, EPHB3, NARF, FOXN2, NCAM1, INAFM1, OXCT1,
FNIP2, CREG2, SLC26A5, SYNE2, RNF6, KDM3A, BDH2, SLC35F5, KLHL21, HIRA, ZNF446, GNA13, SLCO5A1, PDK1, WDR5, PPFIA3, DUSP11, NOVA2, LTN1

Gene list: GSE226316_1_v_2_tead2_mouse
2i d6 rnaseq strain c57bl/6 culture method wildtype e14 cells vs 2i ko tead2 rnaseq strain c57bl/6 culture method knockout e14 cells (RummaGEO, )
Study: GSE226316
Link: https://rummageo.com/term-search?q=GSE226316
